FZD5 knockdown 96h A549
Homo sapiens, Enrichr library L1000 Kinase and GPCR Perturbations

Set type: genes differentially expressed after knockdown, knockout, mutation or overexpression of the named gene
Resource: https://clue.io/

Up-regulated or higher (300):
GOLGB1, FABP2, PXN, ZKSCAN5, H3-4, PLCE1, MAPK8IP3, KPLCE, UBXN1, SLC7A5, CACNA1E, LOC647070, EPHA5, CIITA, VPS53, SRRM2, ABCD1, WSCD2, TMEM212, SIGLEC8, CBLN1, OTOF, TAF1C, DPY19L1P1, KCNJ9,
LRRK1, ZNF154, HOXA2, EML3, PHF14, CCNJL, SPG7, AAK1, RPGRIP1, ZBTB22, ZCCHC14, MINAR1, OR1E1, HCRTR1, RUBCN, CLCN7, VWA7, C3orf18, FKBP6, USP20, AMBRA1, GRID2, MST1L, TAOK3, TAF4,
MMP27, H2BC11, TTC22, AP1AR, B3GALT5, HTR1D, ERCC5, N4BP1, RAB7A, CC2D1A, HRH1, GRIA1, SUGP1, IFNW1, CACNA1C, TOX, C6orf47, FUBP3, MYO7B, DTNA, TMPRSS15, MAL, GUCY2C, NLGN3, C2CD3,
ZNF609, LOC100093698, CFAP46, ELF4, SCIN, RPL3, OR7C1, PVT1, CLCN2, LINC01558, DENND2A, ITGB4, CHRNA6, DCHS2, H2BC3, OPRD1, LUZP1, ZIC4, SUPT7L, LPCAT4, KLF8, BAZ2A, ZNF221, CDKL1, RHOT2,
WHRN, IFNA6, LOC100131298, TUBAL3, EYA3, IGF1R, CRYBG2, PHYHIP, H4C13, H1-1, HS3ST3B1, ZBTB7A, PKNOX2, ADCY9, APOBEC1, PAX8, VENTX, PRKG2, GNAZ, SAFB2, ITGB3, ZNF484, KCNA2, GBF1, EDEM1,
KIFC3, IRS4, ABR, FAM106A, HES2, NPR2, HNF4G, ANKRD40CL, SPIN2A, OR10C1, ASIC3, LAMB4, AGFG2, CNTNAP3B, LRCH1, DAGLA, TBX6, VCX2, TACR1, ARL4D, PPP4R3B, FBXO22, TTLL5, ACOT11, CLBA1,
BMP3, RBMXL2, H2BC13, VSX1, DNAJC4, GRM7, SYT12, SFSWAP, INSL6, GPR31, H3C12, PRPS1L1, RPL37, ERBB3, SMC3, FOXB1, BTNL3, CDK8, APC2, RNF6, NPEPL1, PCDH11Y, H2AC15, FLRT1, POU3F3,
JAK3, TNFRSF25, TAOK2, SLC25A42, FAM174B, MADCAM1, DPP6, MIP, TFIP11, GRK4, ZZEF1, TRBC2, DOCK3, UBR5, TSC22D4, FBXO41, MTRF1L, RPS6, SNTB2, HTR1A, TLR4, SRF, KLHL35, RFX3, SSH3,
ACVR1B, TNPO3, DST, LETM1, ADCYAP1R1, DNAAF8, SRRT, H3C8, FOXD3, PPIEL, RNF40, GNL3LP1, ALPI, DNM2, TTLL3, AQR, PCNX2, TRPV5, NIPBL, DNM1, SHCBP1L, ZBP1, FAM204A, PLA2R1, CSNK1G1,
TUBG2, DDR1-DT, ZNF34, TTTY2, GPATCH1, LOC100130741, CEP162, KDM4C, CACNA1G, SLC4A5, ARAP1, GNAT1, TMEM156, NR2E3, TPT1P8, GNG13, CFAP410, SOCS7, ERICH1, KIF25-AS1, CUL9, CLK3, H4C2, TSKS, SZT2,
ADAM20, TSC2, LINC01565, NPHP4, RRP1, CDX2, ARHGAP33, TCL6, PNLIPRP2, LOC145678, CELF3, PHF3, OR2F1, FAM76A, OSBPL7, ARMH3, PARP6, HCG9, MARK2, VPS13B, PBOV1, FLJ13224, KCNK13, N4BP3, TRPC4,
THPO, AP5Z1, GHSR, RGS12, TAX1BP1, SPRED2, PCDHA5, TNFRSF4, PHF2, N4BP2L2-IT2, SERPINB13, PFN1, LOC730227, CEP41, PDE4C, PHF24, JPH2, SP2, CPLANE2, UBE3A, ATP1B2, NPHP1, KLHL25, MMP26, WAPL

Down-regulated or lower (300):
A4GALT, ACTR10, ADAMTS7, ADGRE3, ADRB1, AFF3, AGPAT1, AKAP3, ALOXE3, AMOT, ANGEL2, ANGPT4, ANTXR1, APAF1, APOOL, ARHGAP1, ASIC4, ASIP, ATG10, ATG13, ATP6V0A2, BET1L, BICDL1, BIRC5, BMP10,
BNIP1, BRF1, BTBD7, BTK, BUB1, C10orf95, C9ORF38, CAND1, CC2D2B, CCDC85B, CCT8, CD5L, CDC25C, CDC40, CDC6, CDK4, CELA2A, CEMP1, CFAP70, CHAF1A, CHRNB3, CHRNG, CLEC4M, CLIC4, CMKLR1,
CORT, CRADD, CREB3L1, CRYBA1, CRYGB, CYP20A1, CYP2A7P1, CYP3A43, DBT, DCAF11, DEPDC1, DHFR, DHODH, DNAJA3, DRG2, DTX2P1-UPK3BP1-PMS2P11, DUS2, E2F1, EFCAB11, EFNB3, EIF2B3, EIF4EBP2, EIF4G2, ELK4, ELP6,
EWSR1, EXD3, EXOSC2, F2RL3, FANCA, FBXL18, FBXW10B, FCN2, FGF6, FKBPL, FOXJ2, FOXRED2, FRMD8, FSHR, FSTL4, FZD8, GAD2, GAPDH, GBX2, GEMIN2, GEMIN8, GFM1, GFOD3P, GGCX, GIPR,
GK2, GLRA1, GP6, GPLD1, GRIN2B, GSK3A, GUCA1B, H2AX, H2BC15, H6PD, HEMK1, HFE, HMGXB3, HNF1A, HNRNPU, HOXD13, HPF1, HS2ST1, HSPD1, HTR5A, HTR6, HTR7P1, IAPP, IBSP, ICA1,
IFT56, IGHG1, IL17A, IL17RC, IL19, IL21, IL23A, INVS, ISG20L2, KCNIP2, KIF24, KRT24, KRT3, KRT35, KSR1, L2HGDH, LIG3, LILRP2, LIM2, LLGL1, LMTK2, LOC400084, LOC57399, LOC729164, LOXL3,
LPAL2, LRRN2, MAG, MAP6D1, MAPK4, MAPK8IP1, MAPK9, MASP1, MAT2A, MATN1, MBTPS2, MED20, MED7, MFAP3, MIA2, MMACHC, MMP25, MRM1, MSH6, MT4, MTHFR, MTMR8, MVK, MXD3, MYBPC3,
MYNN, NCKIPSD, NCLN, NLE1, NOCT, NONO, NOX3, NR6A1, NSUN7, NUDT2, OAZ1, ONECUT1, OPRL1, OTUB2, OXT, P2RX3, PCNA, PES1, PEX5, PGM3, PHC3, PHTF2, PIERCE1, PIGO, PIN1P1,
PKD2L1, PKMYT1, PLA2G3, POLDIP3, POLG, POLR2L, PPID, PRAMEF12, PRDM11, PRKAA2, PRUNE1, PSMD4, PSMD5, PSPN, PTBP1, PURG, PUS7L, RAB40AL, RAD52, RARG, RECQL5, RFC2, RFPL1S, ROCK1, ROS1,
RPL27, RPL30, RPL41, RPL7A, RPLP0, RPS10, RPS14, RPS15, RPS15A, RPS18, RPS23, RPS3A, RPS4X, RPUSD2, RREB1, SARDH, SCLY, SDHB, SEC14L3, SEC14L4, SENP3, SHPK, SIRPB1, SLC12A4, SLC16A8,
SLC19A1, SLC19A4P, SLC5A5, SLC66A3, SLCO1A2, SMAD9, SPACA1, STEAP4, STIL, TAAR5, TAS2R3, TEC, TEX15, TFDP3, THAP9, TIGD6, TMEM183A, TOMM22, TPI1, TPT1, TRAIP, TRIM17, TSFM, TUBA3C, UBAP1,
UBE2D4, UBE2N, UCP3, URB1, USP22, USP49, VAX2, VIPR2, VN1R1, WDR55, WNT6, WRAP53, XRCC3, XYLB, ZFP30, ZFP37, ZMYM3, ZNF205-AS1, ZNF215, ZNF35, ZNF384, ZNF460, ZP2, ZPR1, ZSCAN12
